# TGF-beta1_human_IOSE - immortalized ovarian surface epithelial cell line_GDS2975_ligand:255

Organism: Homo sapiens
Source: Enrichr library Ligand Perturbations from GEO
Set type: genes differentially expressed after treatment with a ligand
Resource: http://www.ncbi.nlm.nih.gov/geo/

Up-regulated or higher (432):
ABHD5, ABL1, ACSL4, ADAM1A, ADAMTS6, ADTRP, AGAP4, AGO2, ALOX5AP, ALPK2, AMIGO2, AMMECR1L, AMOTL1, ANGPTL4, ANKRD1, ANKRD50, ARHGAP5, ARHGAP5-AS1, ARK2N, B3GNT2, BCL11A, BCL2A1, BCOR, BDKRB1, BHLHE40,
BLID, BLOC1S2, BMAL1, BMP2, BMPR2, BNC1, BPGM, C1orf198, C3orf52, C5orf46, C9ORF38, CALD1, CAVIN4, CBFB, CBLB, CBLL1, CCDC81, CCDC93, CCL3, CCN2, CCNE2, CD274, CDC42SE1, CDH11, CDH2,
CDK17, CDK6, CHGB, CHRNA9, CHST11, CHST15, CHST3, CHSY1, CHSY3, CLDN14, CLEC5A, CLK1, CLK4, COL16A1, COL27A1, COXFA4L3, CPEB4, CRY1, CSGALNACT2, CSRNP1, CTHRC1, CTNNB1, CTPS1, CTTNBP2, CXCL8,
CYP27C1, CYTH1, CYTOR, DAAM1, DACT1, DCBLD1, DDI2, DGKH, DGKI, DKK1, DNAJB5, DOCK10, DSP, DYRK2, E2F7, EDN1, EGR2, EGR3, ENC1, ENTPD7, EOGT, ESM1, ETS1, EXOC8, F2RL1,
F3, FAP, FEM1B, FERMT2, FGF2, FGFR1OP2, FILIP1L, FLJ42351, FLJ45482, FMNL3, FOSB, FOXO1, FRMD6, GADD45B, GALNT16, GCH1, GEM, GLI2, GLIS2, GLIS3, GNA13, GOPC, GPAM, GPATCH2L, GPR137C,
GPR183, GPR68, GPR87, GRB10, GRB14, HAS1, HBEGF, HIC1, HIVEP1, HLX, HMOX1, HNRNPU, HRH1, HS3ST3A1, HS3ST3B1, HYCC2, IER3, IFFO2, IFNE, IFRD1, IGF2BP1, IGFBP3, IL11, IL1A, IL1B,
IL4R, IL6, IL7, INAVA, ING2, INHBA, ITGAV, ITPR1, ITPRIPL2, JADE3, JAG1, JUNB, KBTBD8, KCTD11, KDM7A, KIF21A, KIF28P, KLF7, KLHL26, KRT34, KRTAP2-3, LAMC2, LBH, LEMD3, LIF,
LIMK2, LINC00115, LINC00312, LINC00525, LINC00597, LINC00968, LIPG, LMCD1, LMO4, LOC100127972, LOC100128727, LOC100128737, LOC100128868, LOC100129917, LOC100131541, LOC100132891, LOC100133660, LOC100134445, LOC100289049, LOC100289230, LOC100505562, LOC100505729, LOC100505880, LOC100505971, LOC100506395,
LOC100506501, LOC100506713, LOC100506718, LOC100506935, LOC100506941, LOC100506948, LOC100507039, LOC100507226, LOC100507516, LOC100509558, LOC100509911, LOC114224, LOC145474, LOC220729, LOC284242, LOC285628, LOC285812, LOC642313, LOC727820, LRP12, LRP4, LRRC8C, LSM11, LTBP2, LUZP1,
MAFK, MALAT1, MALT1, MAP3K4, MAP3K7CL, MBOAT2, MCL1, MEDAG, MEF2A, MEG8, MEIS1, MEX3B, MGAM, MICAL2, MIR181A2HG, MIR186, MIR21, MIR22HG, MIR31HG, MIR4458HG, MIR503, MIR503HG, MRAS, MSC, MT-ND6,
MTCP1, MXD1, MYO10, MYOCD, NAF1, NBPF8, NCR3LG1, NEDD9, NET1, NEXN-AS1, NFATC2, NFKB1, NIP7, NKX3-1, NOX4, NR3C1, NREP, NUAK1, ODAPH, P2RY2, PALM2AKAP2, PAN3-AS1, PCDH9, PDGFA, PELI2,
PER2, PGM2L1, PHACTR2, PIH1D2, PINLYP, PITX2, PIWIL4, PLAUR, PLCXD1, PLEK2, PLEKHA1, PLGLA, PMEPA1, PNRC2, PODXL, POLR1G, POLR2J2, PP12708, PPP1R14C, PPP1R3B, PRICKLE2, PRKAB2, PRPF38B, PTGS2, PTHLH,
PTPRE, PTPRG-AS1, PTPRR, PURB, PVR, PWWP2A, PXDC1, RAPH1, RARA-AS1, RBM14-RBM4, RBMS1, RCL1, RFLNB, RGPD2, RGPD5, RGPD8, RIOK1, RNF150, RPL23AP82, RSRP1, RUBCNL, S1PR5, SACK1G, SACS, SAP30L-AS1,
SCG5, SCHIP1, SDCCAG8, SEC14L1P1, SH3BP5L, SH3PXD2A, SH3RF1, SIK1, SKIL, SLC19A2, SLC30A7, SLC41A2, SLC46A3, SLC4A7, SLC7A6, SLC8A1-AS1, SMAD7, SMC5, SMCO4, SMOX, SMURF2, SNAI1, SNHG3, SNORA21, SNORA28,
SNX30, SOCS4, SOCS6, SOWAHC, SOX4, SPECC1, SPEN, SPHK1, SPOCD1, SPRY2, SPSB1, ST20, ST3GAL1, STARD4, STK38L, SUSD5, SUSD6, SUZ12P1, TAF13, TGFBR1, TLNRD1, TLR4, TM6SF1, TMA16, TMEM100,
TMEM268, TMEM41B, TMEM51, TNC, TNFAIP6, TNFAIP8, TNS1, TPM1, TPST2, TRA2A, TRAPPC10, TRIB1, TSHZ3, TSPAN13, TTC14, TUFT1, TULP4, UBL3, UGDH, USP46-DT, USPL1, UTP25, VCAN, VDR, VEGFA,
VEGFC, VGLL3, VMP1, WBP1L, XYLT1, YIPF5, ZBED6, ZBTB34, ZCCHC14, ZCCHC8, ZFP69B, ZFPM2, ZNF132, ZNF184, ZNF200, ZNF225, ZNF267, ZNF281, ZNF322P1, ZNF354B, ZNF365, ZNF431, ZNF468, ZNF469, ZNF597,
ZNF623, ZNF805, ZNF823, ZNF850, ZNF92, ZNG1F, ZSWIM6

Down-regulated or lower (168):
ABHD14B, ADAMTS15, ADM, ADORA2B, ADRB2, AGPAT1, ALX1, ALX3, ANKRD33B, ARRDC3, ASB15, ATOSA, AVPI1, BATF2, BDNF, BMP4, C11orf68, C20orf96, CABIN1, CAVIN2, CCDC102A, CD200, CDC25B, CDC42EP3, CDC42EP4,
CEBPD, CIART, CITED2, CNKSR3, CPVL, CSF3, CXCL1, DDIT4, DIS3L, DMBT1, DRC1, EFCAB10, EFNA4, EHD2, ESPL1, EVI2A, FAM117A, FAM217B, FBN3, FOS, FOSL1, FOXG1, FRAT1, FZD2, GAS1,
GCNT1, GDF5, GLIS1, GML, GRINA, GSEC, HCRT, HILPDA, HMGA1, HOXA13, HOXA5, HOXA9, HOXC10, HOXD12, ID1, ID2, ID2B, IFIT1, IFIT3, IFNA21, IGFBP4, IKZF2, IL12A, IMP3, IRF2,
JADE2, KCNJ8, KIT, KLF11, LOC100286909, LOC100293553, LOC100506354, LOC100506827, LOC100507239, LOC100507390, LOC101927478, LOC153684, LOC286149, LOC388942, LRRN3, LURAP1L, MAFB, MAP3K1, MEPCE, MGC24103, MID1IP1, MIDEAS, MIR155HG, MIR210HG, MKNK2,
MRGPRF, MYO1A, NANOS1, NEAT1, NFIL3, NKAIN1, NR1D1, NR2F1, NR2F2, NRG1-IT1, ODAM, ORAI1, OSR1, PAG1, PALD1, PCDH18, PFKFB4, PHLDA1, PKDCC, PKM, PLEKHH3, PLK2, PLPP3, PNRC1, PPFIA4,
PPP1R3C, PRKX, PTGER4, PTGFR, RALGDS, RASSF2, RDH8, RGS4, RIMBP3C, RTP4, SASH3, SEMA4B, SLC2A14, SMAD3, SNORA71B, SSR4P1, STC2, SYTL1, TAAR8, TENT5B, TERT, TET1, TFAP2A, TGFBR3, THAP8,
THEMIS2, TLCD1, TMEM140, TMEM171, TMEM63C, TNFRSF1B, TNS2, TRERF1, TRIB2, TRIM67, TWIST1, TXNIP, UGCG, VPS37A, ZBTB16, ZFP36, ZFP36L2, ZNF395

Study: GDS2975
